Organism: Rattus norvegicus
Source: Enrichr library TG GATES 2020
Set type: genes differentially expressed in rat or human cells and tissues after a compound
Resource: https://toxico.nibiohn.go.jp/english/

Genes (196):
Pnpla3, Ddhd1, Anxa2, Tifab, Pla2g12a, Rt1-ec2, Sall1, Akr1c3, Cd38, Wls, Fasn, Pgpep1, ZFP750, Fdps, Mfsd2a, Glyat, Fhl1, Arhgap26, Gask1b, Inhba, Lpxn, Tlr1, Irs3, Slc22a5, Acaca,
Flna, Nudt4, Hacl1, Ociad2, Trib3, Acly, Spon2, Pdzph1, Hes6, Pals2, Gbp2, Yeats4, Ccnd1, Dusp1, Rtp4, Fads1, Sez6, Vim, Slc39a10, Cyp2j4, Nrbp2, C5h1orf210, Cyp8b1, Sds, Filip1l,
Slc17a3, Ca1, Cyfip2, Akr1b15, LOC102552369, Ppil3, Csrp1, Gde1, Stambpl1, Pdlim1, Glyatl2, Cav2, Akr1c1, Ccl26, RT1-CE5, Krt19, Cmc1, Spink1, Cbx1, Tom1l2, Fmo3, Anxa3, Ppfibp2, Pira2, Scly,
Slc1a3, Fer1l5, Ptgis, Fcgr3a, Rapgef4, Timm8a1, Tnfsf13, Ninj2, Lgals1, Itga6, Esr1, Sdr42e1, Tmem86a, U2af1l4, Actg1, Ca8, Nav2, Tagln, Fdft1, Ifit3, Otub2, Aqp7, Vegfb, Tmem97, Tor3a,
Gpx2, Gucy1b2, Acat2, Cgn, Ahnak, Rprm, Lims2, Oas1a, PLAC9A, Aldh5a1, Dapk1, Tom1l3, Dipk2a, Psmb9, Tent2, Mt2, Gale, Shld2, Ppard, Edil3, Gpatch4, Trmt61a, Pklr, Ednra, Ccnd2,
Fgl2, Scrn1, Gadd45g, Wfdc21, Cul2, BCL2A1A, Plpp3, Elovl6, Gabarapl1, Cacna1f, Slc25a23, Tbl1x, Zfp189, Nsdhl, Cpt1a, Bnip3, Mcm6, Pla2g4a, Prkaca, Rab30, Greb1l, Tjp3, Prnp, Cpt2, Nr1i2,
Asap2, Plxna2, Faxdc2, Coro1a, Ackr3, Lss, RT1-T24-4, Ca3, Insig1, Mcpt1, Asl, Tmcc3, Crem, Ackr4, Pmvk, Sdc4, Por, Acp5, Slc41a3, Rhpn2, Stac3, Tagln2, Anxa1, Acsl3, Cmtm6,
Thrsp, Got1, Irx1, Tubb2a, Homer1, Cstf3, Tinf2, Rb1, Slc38a2, Lcmt1, Dpysl2, Eif4ebp3, Rerg, S100a6, Colec12, Klhl25, Zfp367, Acot4, Slc34a2, Tpm2, Ndst1

Gene set: 9hr nitrofurantoin
